# BRD-K24515980_QL-XI-92_HEPG2_24_h_10_um

Organism: Homo sapiens
Source: Harmonizome dataset LINCS L1000 CMAP Signatures of Differentially Expressed Genes for Small Molecules
Set type: small molecule perturbation
Association: gene-small molecule associations by differential expression of gene following small molecule perturbation
Measurement: gene expression by L1000 assay

Increased expression (73):
TSKU, ABCB6, AKR1B10, PSPH, TRIM16, FCER1G, LY96, LIPA, SPP1, ORAI3, CBR1, AKR1C1, ITGB2, SFTPB, 1060P11.3, SELENOP, H2BC12L, GPNMB, SFTPA2, TM4SF1, CES1, ABHD4, SPATA20, CD53, NEU1,
LAPTM5, ALOX5AP, ABCC3, MICAL2, SFN, EFHD1, GPX2, NPC2, BAG2, ASAH1, RUNX1, CXCL13, FOSL2, IGKV1-5, CPVL, SLC7A11, HOMER1, HEBP1, NUPR1, RBKS, SQSTM1, PHLDA1, SPINK1, SIRT3, SPINT1,
AMDHD2, KRT18, DUSP1, NEFL, AKR1C3, FGG, DNAJC12, TXNRD1, ITGAM, SPOCK2, SULT1A1, RETREG1, SEL1L3, CTSL, IGKC, MMP7, GCLC, HMOX1, AKR1C2, HSPA1A, CCDC92, G6PD, TACSTD2

Decreased expression (98):
CDK1 ASRGL1 NR2F2 TPX2 FHL1 IFI27 KIF4A VIM GAS7 HJURP CEP55 HOXB7 NEK2 YKT6 ROBO1 MKI67 PCLAF ESPL1 CENPA ADD3 KIF18B FEN1 CCNB2 UPK1B TOP2A
MAL KLF4 MELK UBE2C EZH2 PPP2R3C TNC CENPN PRC1 KCTD12 CDC25B KIF14 NUSAP1 SCEL TPPP3 SFRP1 CAV1 E2F8 KIF15 ASF1B SUV39H1 KIF11 RFC3 MGLL CENPF
CCNA2 PTGER4 NAT1 ALDH1A3 PBK GRWD1 ZEB1 EZR ECT2 BIRC5 HOXB6 FANCI GTSE1 MAD2L1 GNG11 C7 UBE2S NFIB TMPO STMN1 RRM2 PLK1 H2AX CDCA3 SPC25
DLGAP5 H4C3 MYBL2 SERPINB2 ATAD2 SPARC FOXM1 NCAPG XIST BUB1 HMMR SHCBP1 NDC80 LMNB1 IGFBP7 EMP1 EMX2 SCGB1D2 SCGB2A1 ASPM FSTL1 TACC3 TUBB4B
